Gene set: biperiden-3321
Species: Homo sapiens
Database: Harmonizome dataset CMAP Signatures of Differentially Expressed Genes for Small Molecules
Set type: small molecule perturbation
Association: gene-small molecule associations by differential expression of gene following small molecule perturbation
Measurement: gene expression by microarray

Increased expression (97):
ADAM20, ADAM22, ALOX15, AMACR, AMPD3, ARC, ARPIN, ARR3, BAZ1B, C1orf54, CAPN15, CD3D, CDH6, CDKAL1, CEBPD, CEL, CLDN1, CNPPD1, CRTC1, CTIF, CYP2C9, CYP2U1, DMXL2, DSC2, EPHB2,
FGFR1, FSCN1, FUT6, GLB1L, GLS, GPRIN2, GRAMD1C, GRK5, GRM1, GRM7, HFE, HNF4A, HR, KCTD17, KIF25, KIT, KRT24, KRT75, KRT83, LILRB3, LPCAT3, LPCAT4, LSM14B, MAFB, MAOB,
MAP2K5, MARK4, MEAK7, MED18, METTL5, MLANA, MYL4, MYOF, NPR2, NR4A1, PCDHB6, PCDHGA10, PLCH1, POLM, PPIA, PRLH, PXN, RALGPS2, RGS12, RIN1, RNFT1, RPL7, RSU1, SEC24D, SLC15A1,
SPOCK2, SULT4A1, SVEP1, SYN2, TGM2, TMC6, TMLHE, TNFRSF25, TNS1, TRA, TRAPPC9, TSPAN9, TTC38, UPF3A, VIPR2, VN1R1, VSIG4, WDR76, WDTC1, WIZ, XRCC3, ZNF287

Decreased expression (98):
- PLD3 (phospholipase D family member 3)
- ACTL8 (actin like 8)
- H2AC14 (H2A clustered histone 14)
- AHNAK2 (AHNAK nucleoprotein 2)
- CHST10 (carbohydrate sulfotransferase 10)
- POMT2 (protein O-mannosyltransferase 2)
- YY2 (YY2 transcription factor)
- C21orf91 (chromosome 21 open reading frame 91)
- NSUN6 (NOP2/Sun RNA methyltransferase 6)
- RFTN1 (raftlin, lipid raft linker 1)
- PDK4 (pyruvate dehydrogenase kinase 4)
- EFNA3 (ephrin A3)
- ODAD2 (outer dynein arm docking complex subunit 2)
- TMCC2 (transmembrane and coiled-coil domain family 2)
- MRPL44 (mitochondrial ribosomal protein L44)
- CENPO (centromere protein O)
- AFAP1 (actin filament associated protein 1)
- LOC390998
- SOX12 (SRY-box transcription factor 12)
- CDKN2D (cyclin dependent kinase inhibitor 2D)
- MMP2 (matrix metallopeptidase 2)
- SPACA9 (sperm acrosome associated 9)
- ZNF365 (zinc finger protein 365)
- RLN1 (relaxin 1)
- MAP3K20 (mitogen-activated protein kinase kinase kinase 20)
- LYRM9 (LYR motif containing 9)
- CERS4 (ceramide synthase 4)
- TAF4B (TATA-box binding protein associated factor 4b)
- ZNF33B (zinc finger protein 33B)
- OLFML2A (olfactomedin like 2A)
- DNMT3A (DNA methyltransferase 3 alpha)
- MCC (MCC regulator of Wnt signaling pathway)
- C8orf44 (chromosome 8 putative open reading frame 44)
- PLEKHF1 (pleckstrin homology and FYVE domain containing 1)
- ARRB1 (arrestin beta 1)
- METTL4 (methyltransferase 4, N6-adenosine)
- CLEC4E (C-type lectin domain family 4 member E)
- TLR2 (toll like receptor 2)
- LINC00339 (long independently transcribed non-coding RNA 339)
- GPATCH3 (G-patch domain containing 3)
- HIVEP3 (HIVEP zinc finger 3)
- STAG3L4 (STAG3 cohesin complex component like 4 (pseudogene))
- INPP5B (inositol polyphosphate-5-phosphatase B)
- MMP15 (matrix metallopeptidase 15)
- ZNF204P (zinc finger protein 204, pseudogene)
- HLA-DMA (major histocompatibility complex, class II, DM alpha)
- ZCWPW1 (zinc finger CW-type and PWWP domain containing 1)
- NCALD (neurocalcin delta)
- FADS2 (fatty acid desaturase 2)
- RNF121 (ring finger protein 121)
- SAYSD1 (SAYSVFN motif domain containing 1)
- SPRY1 (sprouty RTK signaling antagonist 1)
- LMAN1 (lectin, mannose binding 1)
- BCL11B (BCL11 transcription factor B)
- SYBU (syntabulin)
- METTL16 (methyltransferase 16, RNA N6-adenosine)
- SLPI (secretory leukocyte peptidase inhibitor)
- KCTD7 (potassium channel tetramerization domain containing 7)
- MC1R (melanocortin 1 receptor)
- EPHX2 (epoxide hydrolase 2)
- STX1A (syntaxin 1A)
- GIT1 (GIT ArfGAP 1)
- TAF15 (TATA-box binding protein associated factor 15)
- GMPR (guanosine monophosphate reductase)
- H4C6 (H4 clustered histone 6)
- LOC202181
- MOCS3 (molybdenum cofactor synthesis 3)
- VIPR1 (vasoactive intestinal peptide receptor 1)
- H1-0 (H1.0 linker histone)
- SRD5A3 (steroid 5 alpha-reductase 3)
- SLC7A2 (solute carrier family 7 member 2)
- PIM1 (Pim-1 proto-oncogene, serine/threonine kinase)
- ZNF532 (zinc finger protein 532)
- TAOK1 (TAO kinase 1)
- KIF20A (kinesin family member 20A)
- BGLAP (bone gamma-carboxyglutamate protein)
- NT5DC3 (5'-nucleotidase domain containing 3)
- C5AR2 (complement C5a receptor 2)
- ZNF747 (zinc finger protein 747)
- AKR1B1 (aldo-keto reductase family 1 member B)
- LY6D (lymphocyte antigen 6 family member D)
- GCNT2 (glucosaminyl (N-acetyl) transferase 2 (I blood group))
- NPM3 (nucleophosmin/nucleoplasmin 3)
- LRIG1 (leucine rich repeats and immunoglobulin like domains 1)
- CTRL (chymotrypsin like)
- ACSF2 (acyl-CoA synthetase family member 2)
- KDM7A (lysine demethylase 7A)
- B3GNT4 (UDP-GlcNAc:betaGal beta-1,3-N-acetylglucosaminyltransferase 4)
- FGF23 (fibroblast growth factor 23)
- TSGA10 (testis specific 10)
- RAB3IL1 (RAB3A interacting protein like 1)
- CHRM3 (cholinergic receptor muscarinic 3)
- TUBA3C (tubulin alpha 3c)
- RPL10L (ribosomal protein L10 like)
- FKBP5 (FKBP prolyl isomerase 5)
- WFDC2 (WAP four-disulfide core domain 2)
- PMCHL1 (pro-melanin concentrating hormone like 1 (pseudogene))
- LGALS4 (galectin 4)
